# SMCX Adult Amygdala Knockout GSE74630

Organism: Mus musculus
Source: Enrichr library RNA-Seq Disease Gene and Drug Signatures from GEO
Set type: genes differentially expressed between conditions of a GEO RNA-seq study
Resource: http://www.ncbi.nlm.nih.gov/geo/

Up-regulated or higher (497):
2610005L07Rik, Zfta, Creb5, Abat, Abcg1, Abhd2, Ablim2, AC152063, Ache, Acta1, Actb, Actg1, Actn2, Adcy5, Add2, Adgrb2, Adora2a, Adra2c, Agap2, Agrn, Akap9, Akt2, Alcam, Aldoa, Amn,
Ankrd33b, Ankrd63, Ano3, Aplp1, Apoe, Araf, Arel1, Arf1, Arhgap27, Arhgap32, Arhgef17, Arid1b, Arnt2, Arpp21, Asphd2, Atp1a1, Atp2b2, B3gat1, Baiap2, Baiap3, BC034090, Bcan, Bcl11b, Bcr, C1qtnf4,
C2cd2l, C4b, Cacna1e, Cacna1h, Cacna2d2, Cacnb1, Cacng8, Calcoco1, Caln1, Caly, Camk2a, Camk2b, Camk2n1, Camk4, Camkv, Cap1, Cap2, Ca11, Casz1, Cbarp, Ccnd2, Cdk17, Celf3, Celf5, Celf6,
Chd3, Chpf2, Chrm1, Chst1, Cirbp, Ckb, Clu, Cnksr2, Cnr1, Cntnap1, Col6a1, Col9a3, Coro2b, Cpe, Cplx2, Cpne5, Cpne6, Cpt1c, Crip2, Crocc, Crtc1, Crym, Cst3, Ctsz, Cx3cl1,
Rtl8a, Cyp46a1, Cyria, Dact2, Dalrd3, Dapk1, Dbn1, Dbp, Dchs1, Dclk3, Dctn1, Ddn, Ddr1, Ddx5, Dgkb, Dgkg, Dip2c, Dlg4, Dlgap2, Dlk1, Dmtn, Dnah1, Dnah6, Dnajc27, Dnal4,
Dock4, Eeig1, Efnb2, Efs, Eif4a1, Elmod1, Elp6, Epb41l1, Epn1, Evpl, Faim2, Fam131a, Fbxl16, Fbxw8, Fcho1, Fjx1, Fkbp1a, Flna, Flywch1, Focad, Foxg1, Foxo6, Foxp1, Ftl1, Gaa,
Gad2, Gas7, Gm10076, GM10718, GM10719, GM10800, Ubb-ps, Gm20683, Gm21769, Gm6483, Gm8797, Gm9843, Ajm1, Gnal, Gnb2, Gnb5, Gng7, Gpd1, Gpm6b, Gpr158, Gpr26, Gpr62, Gpr88, Gprasp2, Gprin3,
Grb10, Gria2, Grik2, Grik5, Grin1, Grin2b, Grm5, Gsg1l, Gucy1a1, Gucy1b1, H1f2, H1f4, H3f3b, H4c1, Hap1, Hdac11, Hip1r, Hmgn2, Homer1, Hpca, Hpcal4, Hspa1b, Hspa2, Icam5, Igfbp4,
Igsf8, Inf2, Ints1, Ip6k1, Irak1, Itih3, Itm2b, Itm2c, Itpka, Itpr1, Ivns1abp, Jakmip1, Jph3, Jph4, Jund, Kalrn, Kazn, Kcnab1, Kcnip2, Kcnj4, Kcnq2, Kcnq5, Kcnt1, Kctd1, Kctd12,
Kif17, Kirrel3, Kl, Klf16, Klhl2, Kmt2d, Krt9, Lars2, Ldha, Leng8, Lingo3, Lmo7, Lmtk3, Lratd1, Lrp1, Lrrc7, Lrrtm3, Ly6h, Lzts1, Lzts3, Maged1, Man1a, Map2k1, Mapk8ip1, Marcksl1,
Mast3, Matk, Mctp1, Med23, Megf8, Meis2, Mga, Mid1ip1, Mink1, Mmp17, Mn1, Mpp3, Mrtfb, Mtch1, Mtcl1, Myh7, Myh9, Myo18a, Ncan, Ncdn, Ncor2, Ndn, Ndrg4, Necab2, Nedd4l,
Nefm, Neto1, Neurl1a, Neurl4, Ngef, Nol6, Npcd, Nr3c2, Nrsn2, Nsd1, Nsg2, Ntrk3, Obscn, Ogdhl, Osbp2, Osbpl8, Otof, Pcbp4, Pcdh1, Pcdh10, Pcdh8, Pcdhgc5, Pcp4l1, Pde10a, Pde1b,
Pde2a, Pde4dip, Pde7b, Pdxk, Pdyn, Pdzd2, Pea15a, Pebp1, Peg10, Penk, Pgrmc1, Phactr1, Phactr3, Phlda3, Phldb1, Phyhip, Pitpnm2, Pkm, Plcb1, Plcxd1, Pld3, Plekha5, Plekhg5, Plk2, Plpp3,
Plppr4, Pltp, Plxna2, Plxnd1, Pnck, Pou3f1, Ppfia4, Ppp1ca, Ppp1cc, Ppp1r10, Ppp1r1b, Ppp1r2, Ppp1r9a, Ppp1r9b, Ppp3ca, Ppp3r1, Ppp6r1, Prdm16, Prex2, Prkcb, Prkcz, Prrc2a, Prrc2b, Psd, Ptk2b,
Ptms, Ptpn5, Ptprn, Ptprs, Rab15, Rap1gap, Rapgef2, Rarb, Rasd2, Rasgef1a, Rasgrf1, Rasgrp2, Rasl10b, Rbfox1, Rbfox3, Rcn1, Reln, Rgs9, Rhob, Rimbp2, Rin1, Ripor2, Rpl13, Rpl31, Rpl6,
Rplp0, Rplp1, Rps15, Rps2, Rps3, Rps4l, Rragd, Rtl8c, Rtn1, Ryr1, Ryr2, Ryr3, S1pr1, Safb, Sbf1, Scarf2, Scn2b, Scn4b, Scube3, Sec14l1, Selenow, Serpine2, Sfxn1, Sgsm1, Sgsm2,
Sh2d5, Sh3rf2, Shc2, Shisa7, Sik3, Sipa1l1, Slc12a5, Slc16a11, Slc1a2, Slc1a3, Slc24a4, Slc32a1, Slc4a3, Slc6a1, Slc7a11, Slc7a4, Slc8a2, Slmap, Smad3, Smpd3, Snn, Sorl1, Sowaha, Sox11, Sp9,
Speg, Sptb, Sptbn2, Sptbn4, Sqstm1, Srebf1, Srrm3, Srrt, Ssbp4, St8sia3, Strip2, Strn, Strn4, Svop, Syndig1l, Syne1, Syngap1, Synpo, Syt5, Syt6, Tac1, Tacc1, Tbc1d24, Tceal3, Tenm4,
Thra, Timm22, Tle4, Tmem158, Tmem181b-ps, Tmem191, Tmem94, Tnrc18, Tomm70a, Tpm1, Trank1, Trim28, Trim35, Tro, Trrap, Tshz1, Tspan7, Tspyl2, Tspyl5, Ttr, Tubb2b, Tyro3, U2af2, Ubb, Unc13a,
Unc5a, Usp19, Utp14b, Vgf, Vstm2l, Vwf, Wdr13, Wdr6, Wfs1, Wipf3, Wscd2, Zbtb20, Zc3h4, Zcchc12, Zer1, Zfas1, Zfp101, Zfp516, Zfp532, Zmym3, Zmynd8, Zswim8

Down-regulated or lower (497):
Slc6a11, Dab2ip, Sult4a1, Ppp2ca, Calb2, Atp2a2, Lrrtm1, Plekhb1, Kcna6, Gng2, Igfbp5, Plp1, Adarb1, Usp31, Serinc1, Pdp1, Chga, Cbx5, Map4, Gabbr2, Gabrb2, Nsmf, Cacng7, Serinc3, mt-Atp6,
Acsl3, Smarcc2, Rims1, Hspa4l, Scd2, Cplx1, Secisbp2l, Clmn, Sdc4, Stxbp1, Spag9, Mycbp2, Ttyh1, Uhmk1, Peg3, Zwint, Atp5f1a, Tspyl4, Clstn3, Syt7, Plcxd2, Ptpn3, Fam234b, Napb, Nat8l,
Aplp2, Shank3, Atp1b2, Wdr1, Mef2a, Ncald, Sptan1, Pgk1, Bri3bp, Diras1, Slc17a7, Vps13d, Cacna1g, Gdi1, Map7d2, Arhgap44, Ttll7, Kcna2, Frrs1l, Fam131b, Clcn6, Shank1, Ptprz1, Tubb4a, Scn8a,
Tenm1, Gm15459, Tcf25, Ptgds, Mast4, Scn2a, Spock1, Ndrg3, Nefh, Mapk10, Stx1b, Hsp90aa1, Ttbk2, Ywhah, Ddx3x, Nap1l5, Necab1, Sv2b, Hspa8, Srebf2, Hsp90ab1, Scrt1, Dzank1, Brsk2, Atp1a3,
Atxn7l3, Cltc, Gabrb1, Tnr, Stmn1, Cadm4, Iqsec3, Bltp2, Pak1, Tspan2, Tulp4, Ankrd17, Hivep1, Scamp5, Trp53inp2, Osbpl1a, Luc7l2, Pafah1b1, Rufy3, Plekhg1, Gls, Zfp91, Myo5a, Rnf14, Eif4a2,
Tmem229a, Hba-a2, Hrh3, Kcnj10, Fam81a, Nmnat2, Lpgat1, Kif21a, Efr3b, Cdk5r1, Ptprd, Atp6ap1, Dlgap1, Tuba4a, Set, Grm1, Mturn, Got1, Slc24a2, Clcn3, Eif4g2, Lingo1, Sparc, Ywhab, Castor2,
Pja2, Map2, Pgam1, Vamp1, Dynll2, Pitpna, Rnf157, Ids, Cdkl5, Spock2, Scn1a, Herc2, Celsr2, Qdpr, Nlgn2, Pcp4, Tmod2, Calm1, Ndrg2, Klc2, Lonrf2, Apba1, Sdc3, Tuba1a, Slc38a2,
Kif5c, Ywhag, Amph, Kcnq3, Cds2, Prepl, Nav1, Atp6v1b2, Ncor1, Adam11, Tcf20, Lrrc8a, Snap91, Sphkap, Itsn1, Prkar1b, Ahcyl1, Zfp106, Mobp, Gpi1, Nacc2, Mbp, Ccdc136, Macf1, Nisch,
Adcy1, Actr2, mt-Nd1, Ndrg1, Serbp1, Rab11b, Amotl1, mt-Nd4, Slc6a17, Zeb2, Kif1b, Lrrc17, Zmat4, Prkcd, Prrc2c, Slc25a3, Bltp1, Hk1, Atp1b1, Aak1, Prox1, Chd5, Kcnc2, Nrn1, Prkar1a,
Enah, Abca2, Dock9, Ctnnb1, Cadps, Btbd3, Slc2a1, Epm2aip1, Pacs2, Sdf4, Synpo2, Clasp2, Syt1, Pclo, Gprasp1, Cntn2, Kcnab2, Kif1a, Ash1l, Herc1, Pakap, Sh3gl2, Kif5a, Stum, Paqr8,
Wbp2, Tshz2, Cox6a1, Kndc1, Snrpn, Nrip3, Dner, Clip3, Scd1, Atrx, Atp6v1a, Opcml, Tpr, Ptpn4, Ccni, Atp5f1b, Ywhae, Hmgcs1, mt-Co2, Cit, Dmxl2, Hdac5, Dnaja1, Sez6l, Agfg1,
Rasgrp1, Tecr, Kifap3, Rabep1, Ppm1e, Pitpnc1, Disp2, Ncam1, Dync1li2, Slc4a8, Glul, Crebrf, Kcnma1, Stmn3, Kif3c, Dact3, Marf1, Cbln1, Selenop, Rab6b, Gnb1, Smim13, Pgm2l1, Abtb3, Matr3,
Zfhx3, Glrb, Canx, Mast1, mt-Nd2, Atp6v0c, Tubb3, Nsf, Reps2, Dync1h1, Bend6, Megf9, Shox2, Slc38a1, mt-Nd5, Hbb-bs, mt-Atp8, Epb41l3, Vcp, Slc24a3, Akap5, Ghitm, Adam23, Spin1, Mapk8ip3,
Mdh1, Tmem151b, Arhgap35, Atrnl1, Agtpbp1, Map1b, Col25a1, Ankrd12, Prnp, mt-Cytb, Pafah1b2, Kifc2, Cd81, Mapt, Efr3a, Pex5l, Csrp1, Ppm1l, Endod1, Taok1, Slc8a1, Rims3, Cntn1, Ntng1, Chl1,
Vamp2, Ap2m1, mt-Co3, Hnrnpu, Ildr2, Edil3, Hspa12a, Pkp4, Dclk1, Stmn2, Syngr1, Rph3a, Timp2, Tubb5, Nfe2l1, Usp34, Ogfrl1, Rora, Gm42927, Nucleolin, Efhd2, Ogdh, Thy1, Cdk14, Ttc3,
Nrxn1, Scn1b, Lrrc58, Ap2a2, Sparcl1, Lsamp, Dpysl2, Ttc7b, Rab3a, Trim44, Olfm1, Sptbn1, Map1a, Fry, Nf1, Qki, Morf4l1, Calm3, Setd7, Rap1gds1, Adgra1, Ube3a, Synj1, Sdha, Syp,
Nefl, Ctif, Trim37, Rab3c, Oxr1, Zic1, Fth1, Adam22, Unc13c, Trf, Purb, Slc17a6, B4galt6, Csde1, Brd2, Usp9x, Rtn4, Kif5b, Gnao1, Atp6v1g2, Cdc50a, Gnas, Dnm3, Dnajc6, Sacs,
Nudt3, Cdc42bpa, Mal, GM21798, Impact, Ralgapb, Hapln4, AW822252, Rcan2, Cfl1, Git1, Huwe1, mt-Co1, Apc, Srcap, Gramd1b, App, Tanc1, Gabra1, Gabbr1, Rab6a, Hsph1, Gap43, Sv2a, Fryl,
Atp6v0a1, Gnl3l, Ywhaz, Ilrun, Gatm, Gpm6a, Slc25a23, Syt13, Tgoln1, 6430548M08Rik, Unc80, Atp1a2, Nfasc, Snrk, Vsnl1, Rtn3, Sema6d, Plcb4, Kcnc1, Nrsn1, Ank2, Sgk1, Eif4g3, Zfp644, Slc12a2,
Pnma8c, Calm2, Strbp, Snap25, Ddah1, Tcf7l2, Map3k9, Timp3, Cyfip2, Ptprn2, Ina, Adipor2, Sez6l2, Lynx1, Atp2b4, Tuba1b, Hlf, Nopchap1, Sncb, Syn1, Nt5dc3, Cep170b

Study: GSE74630
